Organism: Homo sapiens
Source: Harmonizome dataset LINCS L1000 CMAP Signatures of Differentially Expressed Genes for Small Molecules
Set type: small molecule perturbation
Association: gene-small molecule associations by differential expression of gene following small molecule perturbation
Measurement: gene expression by L1000 assay

Increased expression (109):
- 1060P11.3
- ADCY1 (adenylate cyclase 1)
- ADD3 (adducin 3)
- ADGRF5 (adhesion G protein-coupled receptor F5)
- AKAP9 (A-kinase anchoring protein 9)
- ALDH5A1 (aldehyde dehydrogenase 5 family member A1)
- AMPH (amphiphysin)
- ANKRD36B (ankyrin repeat domain 36B)
- ASPN (asporin)
- BACE2 (beta-secretase 2)
- C1orf54 (chromosome 1 open reading frame 54)
- CCN2 (cellular communication network factor 2)
- CCNB1IP1 (cyclin B1 interacting protein 1)
- CD74 (CD74 molecule)
- CHI3L1 (chitinase 3 like 1)
- CLDN10 (claudin 10)
- CLEC2B (C-type lectin domain family 2 member B)
- COL2A1 (collagen type II alpha 1 chain)
- COLEC12 (collectin subfamily member 12)
- CTSL (cathepsin L)
- CYBRD1 (cytochrome b reductase 1)
- CYP4B1 (cytochrome P450 family 4 subfamily B member 1)
- DST (dystonin)
- DTX2P1-UPK3BP1-PMS2P11 (DTX2P1-UPK3BP1-PMS2P11 readthrough, transcribed pseudogene)
- ECM1 (extracellular matrix protein 1)
- EGFL6 (EGF like domain multiple 6)
- ERBB4 (erb-b2 receptor tyrosine kinase 4)
- FBN2 (fibrillin 2)
- FGFR4 (fibroblast growth factor receptor 4)
- FOLH1 (folate hydrolase 1)
- FZD6 (frizzled class receptor 6)
- GADD45B (growth arrest and DNA damage inducible beta)
- GALNT12 (polypeptide N-acetylgalactosaminyltransferase 12)
- GATAD1 (GATA zinc finger domain containing 1)
- GOLGA8A (golgin A8 family member A)
- GOLGA8B (golgin A8 family member B)
- GPNMB (glycoprotein nmb)
- GREB1 (growth regulating estrogen receptor binding 1)
- HLA-DQA1 (major histocompatibility complex, class II, DQ alpha 1)
- HOOK2 (hook microtubule tethering protein 2)
- HS3ST3A1 (heparan sulfate-glucosamine 3-sulfotransferase 3A1)
- IDS (iduronate 2-sulfatase)
- IFI6 (interferon alpha inducible protein 6)
- IFITM1 (interferon induced transmembrane protein 1)
- IGFBP7 (insulin like growth factor binding protein 7)
- ISYNA1 (inositol-3-phosphate synthase 1)
- ITM2A (integral membrane protein 2A)
- KCNJ16 (potassium inwardly rectifying channel subfamily J member 16)
- KLHL24 (kelch like family member 24)
- LDOC1 (LDOC1 regulator of NFKB signaling)
- LOC100272216
- LOC399491
- LOX (lysyl oxidase)
- MAFB (MAF bZIP transcription factor B)
- MAP4K4 (mitogen-activated protein kinase kinase kinase kinase 4)
- MEG3 (maternally expressed 3)
- MEIS1 (Meis homeobox 1)
- METRN (meteorin, glial cell differentiation regulator)
- MMP9 (matrix metallopeptidase 9)
- MSRB2 (methionine sulfoxide reductase B2)
- MSX1 (msh homeobox 1)
- MT1F (metallothionein 1F)
- MXRA7 (matrix remodeling associated 7)
- MYL6B (myosin light chain 6B)
- MYLIP (myosin regulatory light chain interacting protein)
- NGRN (neugrin, neurite outgrowth associated)
- NPIPB3 (nuclear pore complex interacting protein family member B3)
- NR3C1 (nuclear receptor subfamily 3 group C member 1)
- OBSL1 (obscurin like cytoskeletal adaptor 1)
- ORAI2 (ORAI calcium release-activated calcium modulator 2)
- PAX6 (paired box 6)
- PILRB (paired immunoglobin like type 2 receptor beta)
- PKD1P1 (polycystin 1, transient receptor potential channel interacting pseudogene 1)
- PMS2P1 (PMS1 homolog 2, mismatch repair system component pseudogene 1)
- PMS2P3 (PMS1 homolog 2, mismatch repair system component pseudogene 3)
- PMS2P5 (PMS1 homolog 2, mismatch repair system component pseudogene 5)
- POSTN (periostin)
- PRAME (PRAME nuclear receptor transcriptional regulator)
- PRUNE2 (prune homolog 2 with BCH domain)
- PTPRD (protein tyrosine phosphatase receptor type D)
- RGS1 (regulator of G protein signaling 1)
- RPS21 (ribosomal protein S21)
- RPS5 (ribosomal protein S5)
- RSRP1 (arginine and serine rich protein 1)
- RUNX1T1 (RUNX1 partner transcriptional co-repressor 1)
- SALL1 (spalt like transcription factor 1)
- SAT1 (spermidine/spermine N1-acetyltransferase 1)
- SCG5 (secretogranin V)
- SDC2 (syndecan 2)
- SEL1L3 (SEL1L family member 3)
- SF1 (splicing factor 1)
- SH3YL1 (SH3 and SYLF domain containing 1)
- SLC2A3 (solute carrier family 2 member 3)
- SLC75A1 (solute carrier family 75 member 1)
- SNHG32 (small nucleolar RNA host gene 32)
- SOD2 (superoxide dismutase 2)
- SPARC (secreted protein acidic and cysteine rich)
- SRPX (sushi repeat containing protein X-linked)
- STC1 (stanniocalcin 1)
- TCF4 (transcription factor 4)
- TCTA (T cell leukemia translocation altered)
- TFPI2 (tissue factor pathway inhibitor 2)
- TNFAIP3 (TNF alpha induced protein 3)
- TRA2A (transformer 2 alpha homolog)
- TSPAN7 (tetraspanin 7)
- TTC3 (tetratricopeptide repeat domain 3)
- VTCN1 (V-set domain containing T cell activation inhibitor 1)
- WSB1 (WD repeat and SOCS box containing 1)
- YTHDF1 (YTH N6-methyladenosine RNA binding protein F1)

Decreased expression (87):
- TOP2A (DNA topoisomerase II alpha)
- XPO7 (exportin 7)
- CALML3 (calmodulin like 3)
- SFN (stratifin)
- DUSP7 (dual specificity phosphatase 7)
- SPINK1 (serine peptidase inhibitor Kazal type 1)
- TRIM29 (tripartite motif containing 29)
- S100A2 (S100 calcium binding protein A2)
- KLK6 (kallikrein related peptidase 6)
- SYNRG (synergin gamma)
- PSMB3 (proteasome 20S subunit beta 3)
- CCT5 (chaperonin containing TCP1 subunit 5)
- MARCKS (myristoylated alanine rich protein kinase C substrate)
- SERPINB5 (serpin family B member 5)
- ARG1 (arginase 1)
- HMGB2 (high mobility group box 2)
- ATP1B1 (ATPase Na+/K+ transporting subunit beta 1)
- CA2 (carbonic anhydrase 2)
- SPRR1A (small proline rich protein 1A)
- DKK1 (dickkopf Wnt signaling pathway inhibitor 1)
- SOX4 (SRY-box transcription factor 4)
- HMGCS1 (3-hydroxy-3-methylglutaryl-CoA synthase 1)
- MYC (MYC proto-oncogene, bHLH transcription factor)
- CDC42EP3 (CDC42 effector protein 3)
- CX3CR1 (C-X3-C motif chemokine receptor 1)
- KRT10 (keratin 10)
- S100P (S100 calcium binding protein P)
- VPS28 (VPS28 subunit of ESCRT-I)
- LASP1 (LIM and SH3 protein 1)
- TOX3 (TOX high mobility group box family member 3)
- CLTC (clathrin heavy chain)
- ELOVL1 (ELOVL fatty acid elongase 1)
- TMEM176B (transmembrane protein 176B)
- POP4 (POP4 ribonuclease P/MRP subunit)
- S100A7 (S100 calcium binding protein A7)
- TMPO (thymopoietin)
- NXN (nucleoredoxin)
- DNAJB1 (DnaJ heat shock protein family (Hsp40) member B1)
- NUP62 (nucleoporin 62)
- SLC27A2 (solute carrier family 27 member 2)
- RNMT (RNA guanine-7 methyltransferase)
- CEBPA (CCAAT enhancer binding protein alpha)
- KRT23 (keratin 23)
- HSPA1A (heat shock protein family A (Hsp70) member 1A)
- MMP7 (matrix metallopeptidase 7)
- XBP1 (X-box binding protein 1)
- SLC16A3 (solute carrier family 16 member 3)
- TAGLN2 (transgelin 2)
- TYMS (thymidylate synthetase)
- PSMG1 (proteasome assembly chaperone 1)
- PDGFC (platelet derived growth factor C)
- WASHC4 (WASH complex subunit 4)
- CD24 (CD24 molecule)
- TM4SF1 (transmembrane 4 L six family member 1)
- CCNA1 (cyclin A1)
- MALL (mal, T cell differentiation protein like)
- SPRR1B (small proline rich protein 1B)
- CCNA2 (cyclin A2)
- UCK2 (uridine-cytidine kinase 2)
- PNP (purine nucleoside phosphorylase)
- CDK1 (cyclin dependent kinase 1)
- SOX9 (SRY-box transcription factor 9)
- HSPA8 (heat shock protein family A (Hsp70) member 8)
- UBE2I (ubiquitin conjugating enzyme E2 I)
- S100A9 (S100 calcium binding protein A9)
- PIP4K2B (phosphatidylinositol-5-phosphate 4-kinase type 2 beta)
- DNAJA3 (DnaJ heat shock protein family (Hsp40) member A3)
- KRT14 (keratin 14)
- IL32 (interleukin 32)
- AKR1B10 (aldo-keto reductase family 1 member B10)
- LTF (lactotransferrin)
- SLC12A2 (solute carrier family 12 member 2)
- LBR (lamin B receptor)
- UBE2C (ubiquitin conjugating enzyme E2 C)
- KLF5 (KLF transcription factor 5)
- GPX2 (glutathione peroxidase 2)
- SYNCRIP (synaptotagmin binding cytoplasmic RNA interacting protein)
- USP1 (ubiquitin specific peptidase 1)
- FERMT1 (FERM domain containing kindlin 1)
- PCNA (proliferating cell nuclear antigen)
- PAPSS2 (3'-phosphoadenosine 5'-phosphosulfate synthase 2)
- GLRX (glutaredoxin)
- KRT17 (keratin 17)
- CDC20 (cell division cycle 20)
- SNRNP40 (small nuclear ribonucleoprotein U5 subunit 40)
- IGFBP4 (insulin like growth factor binding protein 4)
- CEACAM1 (CEA cell adhesion molecule 1)

Set: BRD-K53417444_OTSSP167_HT29_24_h_10_um
